Set: PD Down-Regulated Genes In Human Prefrontal Cortex PMID29375298
Species: Homo sapiens
Database: Enrichr library HDSigDB Human 2021
Study: PMID:29375298
Set type: gene signatures collected for Huntington's disease research
Resource: https://www.hdinhd.org/

Genes (880):
ABCA5, ABCE1, ABHD18, ABI2, ACADSB, ACP1, ACSL4, ACTN2, ACTR10, ACTR2, ADAM22, ADAM32, ADAT2, ADCYAP1, ADGRB3, ADO, ADSS2, AFG3L2, AGFG1, AGK, AHI1, AIMP2, AKAP11, AKAP6, AKT3,
ALDH1A3, ALKBH8, AMN1, ANAPC1, ANK2, ANK3, ANKRD13C, ANKRD31, AP1S3, API5, APP, APPL1, AREL1, ARFGEF1, ARHGAP20, ARIH1, ARK2C, ARL1, ARMC10, ARMC2, ARMCX3, ARMCX4, ARMCX5, ARSB, ASH1L,
ASH2L, ASTE1, ATAD1, ATE1, ATF6, ATG14, ATG2B, ATL1, ATMIN, ATP2A2, ATP5PB, ATP6V1G2, ATP9A, ATR, ATRN, ATXN10, ATXN7L3B, AVL9, AZI2, AZIN1, B4GALT6, BBOF1, BBS4, BBS7, BCAT1,
BDNF, BDP1, BEX4, BFSP1, BICRAL, BMP2K, BOD1L1, BPGM, BPNT2, BRAF, BRCC3, BRWD1, BTBD8, BTF3L4, C2CD5, CACNB4, CACUL1, CALM1, CALN1, CAMK4, CAMTA1, CAP2, CAPS2, CARF, CASD1,
CCDC14, CCDC148, CCDC171, CCDC43, CCKAR, CCNH, CCPG1, CCSAP, CCSER2, CD200, CD47, CDC27, CDC40, CDC50A, CDC5L, CDH8, CDKL2, CDKL5, CEP170, CEP41, CEP68, CEP83, CES2, CFAP263, CFAP69,
CHD6, CHM, CHML, CHMP5, CHRM2, CIP2A, CIRBP, CISTR, CKAP5, CLASP2, CLCN3, CLOCK, CLTC, CMSS1, CNTNAP2, CNTNAP5, COA7, COG6, COL12A1, COL19A1, COL25A1, COX10, COX11, COX15, COX18,
CPLANE1, CRBN, CRPPA, CRYZL1, CSNK2A1, CSNK2A3, CUL2, CUL5, CYB561D2, CYRIB, DCLK1, DCTN4, DDHD1, DDHD2, DDX42, DGKI, DHFR, DHFR2, DHX36, DHX57, DIRAS2, DIS3, DLAT, DLD, DLG2,
DLGAP1, DMAC1, DMAC2L, DMXL1, DMXL2, DNAJB7, DNAJC10, DNAJC16, DNAJC18, DNAJC27, DNAJC6, DNM1L, DNM3, DOCK3, DOCK4, DOK6, DOP1A, DPP8, DROSHA, DSCC1, DTWD2, DUBR, DUS4L, DUSP4, DYNC1I1,
DYNC1LI1, DYNC2LI1, DZANK1, DZIP3, EAF1, ECD, ECPAS, EEF1AKMT2, EEF2KMT, EFCAB10, EFCAB6, EID2B, EIF4E, EIF4E3, EIF4G3, EIF4H, ELOVL6, ENOPH1, ENTPD5, EPB41L3, EPHA5, EPM2AIP1, EPS15, ERCC6L2, ERI2,
ERICH3, ERLEC1, EXOC1, EXOC6B, EXOC8, EXOG, FABP1, FAM47E, FAM47E-STBD1, FAM86B1, FAM86B2, FANCD2, FANCM, FAR2, FARSB, FASTKD2, FBXL22, FBXO16, FBXO22, FBXO25, FBXO36, FBXO38, FBXO9, FBXW2, FIGNL1,
FKTN, FPGT-TNNI3K, FRMPD4, FRY, FSTL5, FTO, GABPB1, GABRA6, GABRB2, GABRG3, GAD1, GAD2, GALNT11, GALNT13, GART, GAS7, GDAP1, GEN1, GFM1, GLT8D1, GMPS, GOLT1B, GPALPP1, GPCPD1, GPHN,
GPR135, GPR137C, GPR149, GPR158, GPR61, GPRASP1, GRIK2, GSAP, GSK3B, GSTCD, GTF2H1, GTF2H3, GTF2H5, GTPBP10, GUF1, HACE1, HACL1, HAPLN1, HBS1L, HDHD2, HEATR5B, HECTD1, HECTD2, HECW2, HERC1,
HIVEP2, HLCS, HLTF, HMG20A, HMGCLL1, HMGCS1, HS6ST2, HSD17B12, HSPA14, HTR4, IARS1, IBTK, ICA1, ICA1L, ICE1, IFT27, IFT38, IFT52, IFT70A, IFT70B, IMMT, IMPACT, IRAK1BP1, ITFG1, ITPR1,
JAZF1, KATNAL1, KBTBD7, KCNAB1, KDM4D, KDM4E, KDM4F, KHDRBS1, KIAA0232, KIAA1143, KIF20B, KIF21A, KIF3A, KIFBP, KLHDC1, KLHL27, KLHL42, KPNA1, KRAS, KRIT1, KYAT3, L2HGDH, L3HYPDH, LANCL1, LANCL2,
LAPTM4B, LARP1B, LARP4B, LEKR1, LIG4, LIN54, LMBR1, LMLN, LNP1, LNPK, LONP2, LPGAT1, LRP11, LRP12, LRPPRC, LRRC17, LRRC39, LRRC40, LRRC49, LRRC7, LRRC8B, LRRTM3, LTN1, LUC7L2, LYRM2,
LYRM7, MAGI1, MAGI2, MAGI3, MAK16, MAL2, MAP10, MAP2, MAP3K13, MAPK6, MAPK8, MAPK9, MAPKAPK5, MAPRE2, MBD4, MBD5, MBLAC2, MBTPS2, MCM4, ME2, MED14, MED29, MED7, METTL2A, METTL2B,
MFN1, MFSD6, MFSD8, MICU3, MIGA1, MINDY3, MIR9-2HG, MPPE1, MPV17L, MRPL3, MRPL30, MRPL32, MRPS16, MRPS25, MRPS27, MRPS30, MSANTD3-TMEFF1, MSH2, MSH3, MTBP, MTCH2, MTMR4, MTMR6, MTMR7, MTMR9,
MTPAP, MTR, MTREX, MTX3, MYCBP2, MYLK2, MYO5A, MYSM1, MYT1L, NAA35, NAE1, NAF1, NALCN, NARS1, NAV3, NBEA, NBN, NDFIP1, NDUFA5, NDUFA9, NDUFS1, NEK10, NEMP2, NETO1, NEU3,
NF1, NHLRC3, NIF3L1, NLGN1, NLN, NMNAT2, NORAD, NPAT, NR2C2, NREP, NRN1, NRSN1, NRXN3, NSUN3, NTN4, NTPCR, NUDT21, NUP133, NUP155, NUP42, NUP93, NUTM2A, NUTM2B, NUTM2D, NUTM2E,
NUTM2F, NUTM2G, ODF2L, OGFOD1, OLA1, OLFM3, OPA1, ORC3, OSTN, OTOGL, OXCT1, OXNAD1, PAFAH1B1, PAIP2, PANK3, PARP2, PARPBP, PATE2, PBX1, PCDHA1, PCDHA3, PCDHAC1, PCLO, PCNX1, PCP4L1,
PCSK1, PCYOX1L, PDCD6, PDCD6IP, PEG3, PHF20L1, PHF7, PHKB, PIAS2, PIK3C3, PIK3R1, PIK3R4, PJA2, PLAA, PLAG1, PLCB1, PLCL2, PLEKHB2, PLEKHM3, PLK4, PLPP6, PLPPR4, PLRG1, PLXNC1, PMS2,
POLR3B, POLR3F, PPCS, PPEF1, PPFIA2, PPIP5K2, PPM1H, PPM1L, PPP1R2, PPP1R2B, PPP1R2P1, PPP2R2B, PPP6C, PPWD1, PRAP1, PREPL, PRKAA1, PRKACB, PRKAG1, PRKAR1A, PRKCI, PRLHR, PRMT6, PRPS2, PRUNE2,
PSD3, PSIP1, PSMA3, PSMA5, PSMB2, PSMC2, PSMD5, PSMG1, PSPC1, PTCD2, PTPN4, PTPRA, PTPRF, PTPRR, PWP1, PYROXD1, RAB11FIP2, RAB3B, RAB3GAP2, RAB40A, RAB40AL, RAB40B, RAB6A, RAB6C, RAB6D,
RABL3, RAD1, RAD17, RAD18, RAD50, RALGAPB, RAMAC, RAMACL, RANBP17, RAP1GDS1, RASA1, RASAL2, RASGRF1, RASGRP1, RBBP9, RBM12, RBM25, RBM3, RBSN, RCAN2, RCOR3, REPS1, RFC3, RFX8, RGS4,
RGS7, RGS7BP, RIC1, RIIAD1, RIMS1, RINT1, RLF, RMP64, RNF14, RNF150, RNF38, RNGTT, RNLS, RNMT, ROBO2, RPAP3, RPE, RPEL1, RPGRIP1L, RPH3A, RPL7L1, RRM1, RRM2B, RSRC1, RTCA,
RTKN2, RUFY2, RUFY3, RUNDC1, RYR2, SAMD12, SAMD13, SAR1A, SC5D, SCAF8, SCFD2, SCG2, SCHIP1, SCLT1, SCN11A, SCN2A, SCN8A, SCOC, SCRN3, SCYL3, SDAD1, SDHAF4, SDHC, SEC22A, SEC22B,
SEC23A, SEC23IP, SEC61A2, SEL1L, SELENOI, SEMA6D, SENP6, SERAC1, SERINC1, SERINC3, SERTAD4, SFPQ, SFTPA1, SFTPA2, SGIP1, SGTB, SIAH3, SLC12A6, SLC16A14, SLC23A2, SLC25A15, SLC25A16, SLC25A27, SLC25A32, SLC25A36,
SLC25A40, SLC30A9, SLC35B4, SLC37A3, SLC38A1, SLC39A10, SLC39A9, SLC4A10, SLC4A1AP, SLC4A8, SLC6A15, SLC7A14, SLC8A1, SLFN5, SMIM14, SMIM17, SNAP25, SNAPC3, SNRPA1, SNX4, SORCS3, SORL1, SPATA7, SPCS1, SPCS3,
SPIN1, SPRTN, SRBD1, SRD5A1, SRP72, SRPK2, SST, ST6GAL2, STAM, STAMBPL1, STARD6, STAT1, STAU2, STEEP1, STOX2, STX12, STX17, STXBP5L, SUCLA2, SUPT16H, SUPT7L, SYAP1, SYNJ1, SYT11, TAB3,
TAF2, TAF4B, TAF9B, TARBP1, TASP1, TATDN3, TBC1D19, TBC1D31, TBC1D9, TBCEL, TBL1XR1, TCERG1, TCP11, TCP11L1, TDG, TDP1, TDRKH, TECTA, TERF1, TFCP2, THNSL1, TIMM10B, TIMM23, TIMM23B, TIMM8A,
TMED4, TMEFF1, TMEM128, TMEM18, TMEM231, TMEM33, TMEM62, TMOD2, TMX3, TMX4, TNNI3K, TOMM20, TOMM70, TOP2B, TOPBP1, TOR1A, TPH1, TRAM1L1, TRAPPC11, TRAPPC13, TRAPPC6B, TRAPPC8, TRDMT1, TRIM23, TRIM66,
TRIM9, TRMT11, TRMT9B, TRPC1, TRUB1, TSLIG3B, TSN, TSPYL5, TTC13, TTC14, TTC21B, TTC3, TTC8, TTF1, TUBE1, TXNDC15, TXNDC9, TYRP1, UBE3A, UBLCP1, UBP1, UBQLN1, UBR3, UCHL5, UGGT2,
UNC79, UNC80, UQCC1, UQCRC2, USO1, USP13, USP14, USP33, USP9X, UST, UTP23, UTP25, VAMP4, VAMP7, VAPB, VEZT, VMA21, VPS13B, VPS36, VPS4B, VPS50, VPS8, VRK1, VTA1, VWA8,
VWC2, WARS2, WBP11, WDHD1, WDR12, WDR17, WDR3, WDR35, WDR44, WDR47, WDR7, WDR77, WDR88, XKR4, XKR9, XPO7, YME1L1, YWHAZ, ZBBX, ZBTB24, ZBTB8A, ZC2HC1A, ZC3H13, ZDHHC23, ZFP28,
ZKSCAN7, ZMYM4, ZNF124, ZNF136, ZNF169, ZNF235, ZNF236, ZNF25, ZNF268, ZNF280D, ZNF287, ZNF334, ZNF365, ZNF382, ZNF449, ZNF454, ZNF484, ZNF583, ZNF597, ZNF667, ZNF670, ZNF706, ZNF711, ZNF780A, ZNF780B,
ZNF852, ZRANB3, ZSWIM2, ZWILCH, ZYG11B
